Gene list: AF-99-HA02_0.01uM
Species: Homo sapiens
Database: Harmonizome dataset NIBR DRUG-seq U2OS MoA Box Gene Expression Profiles
Description: Dose=0.01uM, At-7519, CDK1/Cyclin B Inhibitors;Inhibitors of Signal Transduction Pathways;CDK2/Cyclin A Inhibitors;Apoptosis Inducers targeting CCNA2, CCNB1, CDK1, CDK2 (Novartis, 11338033)
Link: https://pubchem.ncbi.nlm.nih.gov/compound/11338033
Set type: drug perturbation
Association: gene-drug perturbation associations by differential expression of gene following drug perturbation
Measurement: gene expression by RNA-seq

Increased expression (9):
- PPDPF (pancreatic progenitor cell differentiation and proliferation factor)
- SERP1 (stress associated endoplasmic reticulum protein 1)
- OAZ1 (ornithine decarboxylase antizyme 1)
- PGP (phosphoglycolate phosphatase)
- CDC20 (cell division cycle 20)
- C19orf33 (chromosome 19 open reading frame 33)
- C12orf57 (chromosome 12 open reading frame 57)
- MRPL13 (mitochondrial ribosomal protein L13)
- COX6A1 (cytochrome c oxidase subunit 6A1)

Decreased expression (1):
ZWILCH
